cetuximab homo sapiens gpl570 gse21483 chdir (part 1 of 2)
Homo sapiens, Enrichr library Drug Perturbations from GEO 2014

Study: GSE21483
Set type: genes differentially expressed after treatment with a drug or compound
Resource: http://www.ncbi.nlm.nih.gov/geo/

Up-regulated or higher (3869):
2610015P09RIK 2700050L05RIK 4833423E24RIK 4933409G03RIK A730017C20RIK AAAS AADAC AAK1 AAMDC AAMP AARS2 AASDHPPT AASS AATF ABCA1 ABCA3 ABCA4 ABCB1 ABCB10 ABCB6 ABCB9 ABCC10 ABCC12 ABCC3 ABCD3
ABCG1 ABCG2 ABHD10 ABHD12 ABHD18 ABHD2 ABHD5 ABHD6 ABHD8 ABI3BP ABRACL ACAA2 ACADVL ACAT2 ACBD3 ACER3 ACO1 ACOT11 ACOT7 ACOT9 ACOX1 ACOX2 ACSL3 ACSL4 ACSL5
ACTA2 ACTG2 ACTR3 ACTR8 ACTRT3 ACVR1 ACVR1B ACVR1C ACYP2 ADAM1A ADAM21P1 ADAM8 ADAM9 ADAMTS3 ADAMTS6 ADAMTSL1 ADAMTSL4 ADARB2 ADAT3 ADCY6 ADCY9 ADD3 ADGRF1 ADGRG2 ADGRG6
ADGRV1 ADI1 ADIPOR1 ADM ADNP ADRB2 ADSS2 AFAP1 AFDN AFG2A AFG3L2 AGAP1 AGAP2-AS1 AGBL5 AGFG1 AGFG2 AGO3 AGPAT1 AGPAT3 AGRN AGTPBP1 AGTRAP AHCYL1 AHI1 AHR
AIDA AIF1L AIFM2 AIG1 AIMP1 AIRIM AK2 AKAP11 AKAP12 AKAP17A AKAP19 AKAP7 AKIRIN1 AKNAD1 AKR1C1 AKR1C2 AKR1C3 AKT3 ALAS1 ALAS2 ALDH16A1 ALDH1A3 ALDH1B1 ALDH5A1 ALDH7A1
ALDH8A1 ALG1 ALG10 ALG10B ALG13 ALG2 ALG6 ALKBH1 ALOX15B ALOX5AP ALOXE3 ALS2CL ALX1 ALYREF AMACR AMDHD1 AMER3 AMIGO3 AMMECR1L AMOTL2 ANAPC1 ANAPC10 ANGEL2 ANGPT2 ANGPTL4
ANGPTL6 ANK2 ANKEF1 ANKH ANKHD1-EIF4EBP3 ANKLE2 ANKRD1 ANKRD10 ANKRD13A ANKRD13C ANKRD18A ANKRD2 ANKRD22 ANKRD26P3 ANKRD28 ANKRD40 ANKRD44 ANKRD50 ANKRD52 ANKRD6 ANKS1A ANKS6 ANO10 ANO6 ANP32B
ANP32E ANTXR2 ANXA3 ANXA5 ANXA6 AOC3 AOPEP AOX1 AP1S2 AP1S3 AP2A2 AP2B1 AP2S1 AP3B2 AP4B1 APBA3 APBB2 APCDD1L APH1A APH1B APLN APOC4 APOD APOL2 APOLD1
APOOL APPBP2 APTX ARAF ARAP2 ARAP3 ARF1 ARF1P1 ARF4 ARFGAP3 ARFGEF3 ARFIP2 ARG2 ARHGAP10 ARHGAP17 ARHGAP22 ARHGAP24 ARHGAP25 ARHGAP26 ARHGAP26-AS1 ARHGAP28 ARHGAP29 ARHGAP35 ARHGAP42 ARHGDIA
ARHGEF10 ARHGEF2 ARHGEF26 ARHGEF28 ARID1A ARID1B ARID2 ARID4B ARID5A ARIH2 ARL13B ARL15 ARL16 ARL3 ARL4A ARL4C ARL5A ARL5B ARL6 ARL6IP4 ARMC2 ARMC5 ARMCX4 ARNT ARNT2
ARRB1 ARSA ARSB ARSD ARSG ARSJ ARV1 ARVCF ARX ASAH2B ASB1 ASB14 ASB8 ASF1B ASH2L ASIC3 ASMT ASNS ASPH ASPHD1 ASPHD2 ASRGL1 ASXL1 ATF1 ATF3
ATF5 ATF6 ATF7 ATF7IP2 ATG10 ATG101 ATG2A ATG4B ATG5 ATG7 ATMIN ATOSB ATP11A ATP13A2 ATP13A3 ATP1B1 ATP23 ATP2A2 ATP2B1 ATP5F1B ATP5F1D ATP5PB ATP6V0A2 ATP6V0A4 ATP6V0C
ATP6V0E2-AS1 ATP6V1C2 ATP8B1 ATP8B2 ATP8B3 ATPAF1 ATRIP ATRNL1 ATXN10 ATXN2L ATXN7 ATXN7L3B AUNIP AURKA AURKAIP1 AVL9 AW554918 AXIN2 AXL AZI2 AZU1 B3GALNT1 B3GALNT2 B3GALT6 B3GLCT
B3GNT3 B4GALNT1 B4GALNT2 B4GALT1 B4GALT6 B4GALT7 B9D2 BACE2 BACH2 BAG1 BAG2 BAG4 BAIAP2-DT BAIAP2L2 BAK1 BANK1 BAP1 BARD1 BATF2 BATF3 BAX BAZ2A BBS7 BCAN BCAP29
BCAR1 BCAR3 BCAS1 BCL2 BCL2L1 BCL2L11 BCL2L15 BCL3 BCLAF1 BCR BDNF BECN1 BEND6 BGN BICD1 BICD2 BICDL1 BIRC3 BLOC1S1 BLTP3A BMAL2 BMP1 BMP2K BMP8B BMPR1B
BMPR2 BNIP3 BOD1L2 BPNT1 BPNT2 BPTF BRAP BRD2 BRF2 BRI3BP BRINP1 BRIX1 BRPF1 BRPF3 BSPRY BST1 BST2 BTBD19 BTBD9 BTC BTN2A1 BTN2A2 BYSL C10orf88 C11ORF48
C12orf43 C12orf75 C16orf46 C18orf54 C19orf12 C19orf33 C1GALT1 C1GALT1C1 C1orf115 C1orf122 C1orf162 C1orf50 C1orf54 C1orf74 C1QTNF2 C1QTNF7 C20orf144 C20orf173 C2CD2L C2orf15 C3 C3orf70 C3orf80 C4orf46 C5orf24
C5orf34 C5orf63 C6orf132 C6orf147 C6orf52 C6orf89 C8orf58 C8orf74 C9ORF33 C9orf72 CA13 CA5BP1 CAAP1 CACNA1D CACNA1I CACNA2D1 CADM1 CADM2 CADPS2 CALCOCO2 CALHM6 CALM1 CALM3 CALML4 CALY
CAMK2D CAMK2N1 CAMK2N2 CAND1 CANT1 CANX CAPN15 CAPN2 CAPN5 CAPN7 CAPN8 CAPNS1 CAPS2 CAPZA1 CAR9 CARD10 CARD11 CARD16 CARD19 CARD8 CARD8-AS1 CARINH CARS1 CASK CASKIN2
CASP1 CASP16P CASP3 CASP4 CASP6 CASP9 CAST CATSPERE CATSPERT CATX-1 CAVIN1 CAVIN4 CBR3 CBS CBX1 CBX5 CC2D1B CC2D2B CCDC107 CCDC120 CCDC126 CCDC148 CCDC169 CCDC171 CCDC18
CCDC26 CCDC28A CCDC30 CCDC50 CCDC59 CCDC69 CCDC82 CCDC86 CCDC88A CCDC88C CCDC90B CCDC92 CCDC93 CCDC97 CCDC9B CCHCR1 CCM2 CCN1 CCN2 CCN6 CCNB3 CCND2 CCND3 CCNG1 CCNI
CCNJL CCNO CCNQ CCNT2 CCP110 CCRL2 CCSAP CCSER2 CCT2 CCT5 CCT6A CCZ1 CD164 CD1D CD244 CD274 CD2AP CD300LF CD302 CD320 CD47 CD55 CD59 CD63 CD72
CD79B CD83 CD8A CD99 CD99L2 CDA CDC14B CDC20 CDC20B CDC23 CDC25A CDC37L1 CDC40 CDC42BPA CDC42EP2 CDC42EP3 CDC42SE1 CDC50A CDC5L CDC6 CDC73 CDCP1 CDH5 CDK11A CDK17
CDK18 CDK19 CDK2 CDK4 CDKAL1 CDKL2 CDKL3 CDKN2AIP CDKN2C CDR2 CDS1 CDS2 CDV3 CDYL2 CEBPG CECR7 CELF2 CEMIP2 CENPF CENPN CEP104 CEP112 CEP120 CEP152 CEP170
CEP170P1 CEP20 CEP295 CEP43 CEP57 CEP57L1 CEP72 CEP76 CEP85 CEP85L CERK CERS2 CFAP161 CFAP251 CFAP97 CFB CFHR1 CFLAR CFTR CGGBP1 CGN CGNL1 CHAC1 CHAF1A CHD1L
CHKA CHM CHMP2B CHMP5 CHMP6 CHMP7 CHORDC1 CHPF CHPT1 CHRM2 CHRNB1 CHST2 CHST6 CHTOP CILP2 CISD2 CISD3 CKS2 CLASP2 CLCC1 CLCN4 CLCN7 CLDN17 CLDN23 CLDN3
CLDND1 CLEC18C CLEC4E CLGN CLIC1 CLIC5 CLIP2 CLIP3 CLK4 CLMB CLMN CLN6 CLN8 CLPB CLPP CLPTM1L CLSPN CLSTN1 CLTA CLU CLYBL CMA1 CMC2 CMIP CMPK1
CMTM1 CMTM6 CMTM7 CNBD2 CNDP2 CNGA1 CNGB1 CNIH3 CNIH4 CNN2 CNN3 CNNM4 CNOT2 CNPY2 CNPY3 CNST CNTN1 COBLL1 COG1 COG2 COL12A1 COL18A1 COL4A1 COL4A2 COL8A1
COMP COMT COPS7B COPS8 COPZ1 COQ10A COQ10B COQ2 CORO1C CORO2A CORO2B COTL1 COX11 COX15 COX19 CPE CPEB4 CPED1 CPM CPNE8 CPOX CPSF6 CPT1A CPXCR1 CR2
CRACR2B CRAMP1 CREB3 CREB3L2 CRELD2 CREM CRIM1 CRTAP CRYBG2 CS CSAD CSF2RA CSF3 CSGALNACT2 CSKMT CSNK1E CSNK1G1 CSNK2A2 CSRNP1 CSRNP2 CSRNP3 CSRP2 CST6 CSTB CSTF2
CTDSP1 CTDSPL CTNNAL1 CTNNBL1 CTNND2 CTPS1 CTSB CTSO CTSS CTTNBP2NL CUEDC1 CUL7 CUX1 CWC27 CXADR CXCL1 CXCL2 CXCL3 CXCL6 CXCL8 CXCR1 CXCR3 CXorf38 CYB561A3 CYB561D2
CYB5R3 CYGB CYM CYP20A1 CYP26A1 CYP26B1 CYP27B1 CYP2U1 CYP4V2 CYSRT1 CYSTM1 CYTH1 CYTH2 DAB2 DACH1 DACT2 DAP DAPP1 DAW1 DAZ1 DAZAP2 DCAF10 DCAF12 DCAF7 DCAKD
DCBLD2 DCK DCLRE1B DCP1A DCTN2 DCTN3 DCUN1D5 DCXR DDA1 DDAH1 DDAH2 DDIT3 DDR2 DDX11L2 DDX20 DDX39A DDX49 DDX52 DDX54 DDX56 DDX59 DEDD2 DEF8 DEFB108A DEFB124
DEGS1 DELE1 DENND2A DENND2D DENND5A DENND5B DENND6A DEPDC1B DESI1 DESI2 DEUP1 DFFB DGAT2 DGCR2 DGCR8 DGKA DGKE DGKG DHDDS DHRS4L2 DHX29 DHX30 DHX37 DIAPH1 DIAPH3
DIAPH3-AS1 DICER1-AS1 DIMT1 DIPK2A DIS3L2 DISP1 DKFZP564C152 DKFZP667F0711 DKK2 DLC1 DLD DLG5 DLGAP1-AS3 DLGAP4 DLL1 DMKN DMRTA1 DMXL1 DNAH1 DNAH14 DNAJA1 DNAJB11 DNAJB14 DNAJB6 DNAJB9
DNAJC1 DNAJC10 DNAJC14 DNAJC16 DNAJC24 DNAJC6 DNAJC9 DNER DNM2 DNM3 DNMBP DNMT1 DNTT DNTTIP1 DOCK4 DOCK5 DOHH DOK1 DOK3 DOT1L DPH5 DPP8 DPP9 DPY19L1 DPY19L3
DPYD DPYSL3 DR1 DRAM1 DRAM2 DRAP1 DRC12 DRC8 DSCAM DSCAML1 DSE DSEL DSG1B DST DTL DTNBP1 DTWD1 DUS1L DUS3L DUSP10 DUSP22 DUSP4 DUSP6 DUSP7 DUXAP7
DXO DYNC1I1 DYNC1LI1 DYNLRB2 DYNLT1 DYRK2 DYRK3 DYSF E2F3 E2F7 E430025E21RIK EAF1 EBNA1BP2 ECE1 ECHDC1 EDEM1 EDEM2 EDEM3 EDN1 EDRF1 EEF1AKMT1 EEF1AKMT2 EEF1AKMT3 EEF2K EFEMP1
EFHD1 EFHD2 EFNA2 EFNA5 EGLN1 EHBP1 EHD1 EIF1 EIF1AX EIF1AY EIF2B2 EIF2B3 EIF4B EIF4E1B EIF4E2 EIF4EBP1 EIF4EBP2 EIF4EBP2P1 EIF4G1 EIF5A2 EIF5B EIF6 ELAPOR1 ELAVL1 ELAVL2
ELK3 ELK4 ELL ELMO1 ELMO2 ELMOD1 ELMOD2 ELOA ELOF1 ELOVL1 ELOVL2 ELOVL3 ELOVL7 ELP3 ELP6 EMC1 EMC3 EML2 EMP3 EMSY ENAH ENC1 ENG ENO2 ENOPH1
ENOX2 ENPP1 ENSA ENTHD1 ENTPD2 ENTPD4 ENTPD6 EOGT EOLA2 EP300 EP400 EPB41L2 EPB41L5 EPC1 EPCAM EPG5 EPHA1 EPHA2 EPHA6 EPHX1 EPHX4 EPM2A EPR1 EPRS1 ERBIN
ERC2 ERCC1 ERCC4 ERCC6L2-AS1 ERCC8 ERFE ERI1 ERMAP ERO1B ERP44 ERV3-2 ERVH-6 ERVK13-1 ESR2 ESYT1 ETF1 ETFDH ETS1 ETV5 ETV6 EVA1A EVA1B EVI5 EXO5 EXOC2
EXOC6 EXOC7 EXOC8 EXOSC3 EXOSC7 EXOSC9 EYA4 EZR F11 F2RL1 F3 F8 FAABTP FAAP20 FADS2 FADS3 FAF2 FAHD2A FAHD2CP FAM107A FAM107B FAM110C FAM111A FAM114A1 FAM120A
FAM120AOS FAM120B FAM120C FAM131B FAM149A FAM162A FAM171A1 FAM174A FAM201A FAM20B FAM20C FAM219A FAM222A FAM241B FAM24B FAM3C FAM43A FAM50A FAM53A FAM76B FANCC FANCE FANCG FAP FAR2
FARP1 FARSA FAS FASLG FASTKD2 FASTKD4 FAT1 FAXC FBH1 FBLIM1 FBLN1 FBLN2 FBLN5 FBN1 FBRSL1 FBXL14 FBXL17 FBXL18 FBXO10 FBXO28 FBXO45 FBXO5 FBXO9 FBXW11 FBXW19
FBXW8 FCER2 FCGBP FCGR2A FCHSD2 FEM1A FEN1 FER FFAR1 FGF1 FGF14-IT1 FGF2 FGF5 FGF8 FGFR1OP2 FGFR2 FGFR3 FGFRL1 FH FHIP2A FHL1 FHL2 FICD FIG4 FIGN
FILIP1L FITM2 FJX1 FKBP14 FKBP2 FKBP7 FKRP FLJ22536 FLJ23867 FLJ31958 FLJ42351 FLJ44896 FLJ46026 FLNA FLNB FLVCR1 FLYWCH1 FMNL3 FNDC3B FOSL1 FOXC1 FOXD1 FOXD3 FOXE1 FOXE3
FOXK2 FOXP2 FRMD5 FRS2 FRS3 FRY FSCN1 FST FTL FTSJ3 FUCA1 FUCA2 FUNDC1 FUS FUT1 FUT3 FUT4 FUT6 FXR1 FYN FZD2 FZD5 G2E3 G3BP1 G3BP2
G6PC3 GAB2 GABBR2 GABPB2 GAD1 GADD45B GALNT10 GALNT2 GALNT4 GALNT6 GALR2 GALT GAN GATAD2A GBA2 GBE1 GBP3 GBX2 GCAT GCDH GCH1 GCLM GCNA GCNT1 GCNT2
GDA GDAP2 GDE1 GDF11 GDF15 GDF7 GDI1 GDPD5 GET1 GET4 GFPT1 GGA2 GHR GIGYF2 GIT2 GJA3 GJC1 GK GKAP1 GLA GLCE GLDC GLIPR1 GLIS2 GLIS3
GLRB GLRX GLS GLS2 GM266 GM410 GM4943 GMDS GMEB1 GMPPB GNA11 GNA12 GNA13 GNAT3 GNB1 GNB4 GNE GNG11 GNG7 GNGT1 GNL1 GNL3LP1 GNS GOLGA3 GOLM1
GOLPH3L GOLT1A GOSR2 GPAT3 GPAT4 GPATCH2 GPATCH3 GPBP1 GPBP1L1 GPD2 GPHRA GPHRB GPM6A GPN3 GPR132 GPR150 GPR155 GPR156 GPR157 GPR158 GPR160 GPR161 GPR180 GPR37 GPR39
GPR63 GPR85 GPRIN1 GPX1 GPX8 GRAMD2A GRB2 GRHPR GRIA3 GRIK2 GRIP1 GRK3 GRK5 GRPEL1 GRSF1 GSE1 GSK3B GSPT1 GSR GSTCD GSX1 GTF2A2 GTF2F1 GTF2H2B GTF2H5
GTF3C1 GTF3C6 GTSE1 GUCA1A GUCY1B1 GUCY1B2 GUK1 GUSBP1 GUSBP15 GXYLT1 GYG1 GYPA H1-0 H1-2 H2-M10.4 H2-M11 H2AC19 H2BC10 H2BC11 H2BC12L H2BC17 H2BC5 H3-3B H3C4 H4C15
H4C4 HACE1 HADH HAGH HAGLR HAPSTR1 HAS3 HAX1 HBA2 HBB HBEGF HBS1L HCCS HCFC1 HCG18 HCLS1 HCP5B HDAC2 HDAC4 HDAC7 HDAC8 HDAC9 HDDC2 HDLBP HEATR5A
HEBP2 HECTD1 HECTD2 HECW1 HEG1 HELQ HELT HELZ2 HEPACAM HERC5 HEXB HEXD HEXIM1 HEYL HGS HGSNAT HHAT HHEX HIGD1A HIKESHI HINT2 HIPK1 HIPK4 HIVEP2 HK2
HKDC1 HLA-DPA1 HLA-DRB4 HLA-E HLA-F HMGA1 HMGA2 HMGB2 HMOX2 HNF4A HNF4G HNRNPA0 HNRNPA1 HNRNPA1P27 HNRNPA3 HNRNPAB HNRNPD HNRNPDL HNRNPM HNRNPU HNRNPUL1 HNRNPUL2-BSCL2 HNRPA3 HOMER3 HOOK3
HOXA11-AS HOXB9 HOXC6 HOXD1 HOXD8 HPCAL1 HPCAL4 HPGD HPR HPS1 HPSE HRAS HRCT1 HRH1 HS2ST1 HS6ST1 HSD17B2 HSDL1 HSF2 HSP90AB1 HSPA13 HSPA14 HSPA4 HSPA5 HSPA9
HSPD1 HUWE1 HYCC1 HYCC2 HYI HYMAI IAH1 IARS1 IBA57 ICA1 ICA1L ICAM1 ICAM3 ICE2 ICMT IDH3B IDH3G IDI2 IDO2 IDS IER3 IFFO1 IFFO2 IFI44 IFIH1
IFITM1 IFITM2 IFITM3 IFNGR1 IFT74 IGF2R IGFBP3 IGFBP4 IGFBP7 IGFN1 IGH IGHD IGHV4-31 IGKV4-1 IGSF1 IKBIP IKZF4 IL10RA IL12A IL13RA1 IL15 IL17RA IL1A IL1B IL1R1
IL1R2 IL1RAP IL20RA IL22RA1 IL27RA IL32 IL4R IL6 IL6ST IL7 IL7R ILDR1 ING3 ING5 INHBA INKA2 INPP4A INPP5A INTS1 INTS12 INTS15 INTS5 INTS7 INVS IPO11
IPO13 IPO7 IPO9 IPPK IQCH-AS1 IQSEC1 IRAK1 IRAK2 IRAK3 IRF2BP2 IRGC IRGQ IRS1 IRS2 ISCA1 ISG20 ISG20L2 ISL1 ISOC1 ITGA1 ITGA2 ITGA3 ITGA5 ITGA6 ITGA9
ITGB1 ITGB1BP1 ITGB4 ITGBL1 ITPKA ITPKB ITPR1 ITPR2 ITPR3 ITPRIP ITSN1 IVD IVNS1ABP JADE1 JAK2 JAM3 JCAD JMJD1C JMJD4 JMJD6 JPH3 JPT2 JUN JUND KANK1
KANK2 KANSL1L KANSL3 KAT6A KATNAL1 KAZN KCMF1 KCNA10 KCNAB2 KCNB2 KCNG3 KCNK1 KCNK3 KCNK5 KCNMB4 KCNQ5 KCNT2 KCTD10 KCTD12 KCTD13 KCTD20 KCTD21 KCTD3 KCTD8 KDELR2
KDM1A KDM2A KDM4B KDSR KEAP1 KHDC1 KHDRBS1 KHK KHSRP KIAA0513 KIAA1191 KIAA1217 KIAA1549 KIAA1586 KIAA1755 KIAA2013 KICS2 KIF17 KIF1B KIF1C KIF21A KIF24 KIF2A KIF3A KIF3C
KIF5A KIF7 KIFC3 KIR3DL1 KIRREL1 KIZ KLF12 KLF16 KLF2 KLHL15 KLHL2 KLHL20 KLHL23 KLHL29 KLHL36 KLHL42 KLHL5 KLHL8 KMT2D KPNA1 KPNA5 KPNA6 KPNB1 KRABD4 KRI1
KRR1 KRT18 KRT18P38 KRT18P44 KRT18P50 KRT36 KRT6B KRT7 KRT8 KRT8P12 KRT8P17 KRTAP2-3 KRTAP4-7 KRTAP9-3 KXD1 KYAT3 KYNU L3HYPDH L3MBTL1 LACC1 LAMA2 LAMA4 LAMB1 LAMB3 LAMC2
LAMP2 LAMP3 LAMTOR3 LANCL2 LARP1 LARP1B LARP4 LARS2 LASP1 LAT2 LATS2 LBR LCAT LCN2 LCOR LDLR LEF1 LEMD1-AS1 LEMD3 LENG1 LEO1 LEPR LEPROTL1 LETM1 LETM2
LETMD1 LGALS1 LGALS8 LGR4 LGTN LHFPL5 LHX1 LHX6 LHX9 LIF LIFR LILRB1 LIMA1 LIMCH1 LIMS2 LIN37 LIN9 LINC00165 LINC00242 LINC00466 LINC00467 LINC00621 LINC00623 LINC00628 LINC00905
LINC01465 LINC01545 LINC01963 LINC02076 LINC02210 LINC02901 LIPK LIX1L LLPH LMBRD2 LMF1 LMNB2 LMO2 LMO4 LMTK2 LOC100009676 LOC100126784 LOC100128361 LOC100128737 LOC100129195 LOC100129427 LOC100129637 LOC100129935 LOC100131662 LOC100132304
LOC100132686 LOC100133862 LOC100133920 LOC100134937 LOC100286793 LOC100288099 LOC100288617 LOC100289086 LOC100289336 LOC100289775 LOC100294337 LOC100505497 LOC100505519 LOC100505687 LOC100505702 LOC100505712 LOC100505728 LOC100505759 LOC100505946 LOC100505971 LOC100506051 LOC100506088 LOC100506123 LOC100506234 LOC100506392
LOC100506451 LOC100506557 LOC100506701 LOC100506762 LOC100506798 LOC100506834 LOC100506844 LOC100506992 LOC100507033 LOC100507054 LOC100507156 LOC100507345 LOC100507455 LOC100507462 LOC100507507 LOC100507602 LOC100508939 LOC100509683 LOC100510093 LOC100996816 LOC130074 LOC201651 LOC202025 LOC254896 LOC283485
LOC284336 LOC284578 LOC285359 LOC285972 LOC286272 LOC286299 LOC339874 LOC346887 LOC387895 LOC388692 LOC390998 LOC391020 LOC400027 LOC401002 LOC401074 LOC401176 LOC439949 LOC440354 LOC440434 LOC440900 LOC440934 LOC541471 LOC541472 LOC642620 LOC642817
LOC642852 LOC643733 LOC643837 LOC645513 LOC646214 LOC646484 LOC648661 LOC652231 LOC654433 LOC728475 LOC728613 LOC728643 LOC728705 LOC728855 LOC729148 LOC729177 LOC90784 LONRF3 LOXL2 LOXL3 LPAR1 LPCAT1 LPGAT1 LPIN1 LPIN2
LPXN LRATD2 LRCH3 LRCH4 LRFN3 LRG1 LRIG2 LRIT2 LRP5 LRP8 LRPAP1 LRRC2 LRRC26 LRRC37A3 LRRC39 LRRC41 LRRC59 LRRC61 LRRC8A LRRC8B LRRC8C LRRC8E LRRN3 LRRN4 LSM10
LSM12 LSM2 LSM6 LTAP1 LTB LTK LTV1 LUC7L LY6S-AS1 LY96 LYPD4 LYPD6 LYSMD1 LYSMD3 LZTS3 MAB21L1 MACF1 MACIR MACO1 MACROH2A1 MAD1L1 MAD2L1BP MAFF MAFG MAFK
